Cabozantinib (S-malate)_CHP-212
Homo sapiens, Harmonizome dataset Tahoe Therapeutics Tahoe 100M Perturbation Atlas

Cabozantinib (S-malate) perturbation in CHP-212 cell line (Tahoe Therapeutics)

Set type: drug perturbation
Association: gene-drug perturbation associations by differential expression of gene following drug perturbation
Measurement: gene expression by RNA-seq

Increased expression (100):
- LPIN1 (lipin 1)
- TRIO (trio Rho guanine nucleotide exchange factor)
- TRIB2 (tribbles pseudokinase 2)
- UNC5C (unc-5 netrin receptor C)
- SYT1 (synaptotagmin 1)
- LIMCH1 (LIM and calponin homology domains 1)
- HSPA8 (heat shock protein family A (Hsp70) member 8)
- MSI2 (musashi RNA binding protein 2)
- LUC7L3 (LUC7 like 3 pre-mRNA splicing factor)
- DPH6 (diphthamine biosynthesis 6)
- RPL4 (ribosomal protein L4)
- HNRNPA2B1 (heterogeneous nuclear ribonucleoprotein A2/B1)
- NRG1 (neuregulin 1)
- SRRM2 (serine/arginine repetitive matrix 2)
- ACTG1 (actin gamma 1)
- CPED1 (cadherin like and PC-esterase domain containing 1)
- SMURF2 (SMAD specific E3 ubiquitin protein ligase 2)
- SEPTIN9 (septin 9)
- RPS6 (ribosomal protein S6)
- C1orf21 (chromosome 1 open reading frame 21)
- HELZ (helicase with zinc finger)
- PEAK1 (pseudopodium enriched atypical kinase 1)
- TOP2A (DNA topoisomerase II alpha)
- APP (amyloid beta precursor protein)
- PRKCA (protein kinase C alpha)
- FAM13A (family with sequence similarity 13 member A)
- EEF1A1 (eukaryotic translation elongation factor 1 alpha 1)
- MEIS2 (Meis homeobox 2)
- PTK2 (protein tyrosine kinase 2)
- DNMBP (dynamin binding protein)
- AGAP1 (ArfGAP with GTPase domain, ankyrin repeat and PH domain 1)
- IMMP2L (inner mitochondrial membrane peptidase subunit 2)
- NUCKS1 (nuclear casein kinase and cyclin dependent kinase substrate 1)
- RBM20 (RNA binding motif protein 20)
- RBMS3 (RNA binding motif single stranded interacting protein 3)
- MYCN (MYCN proto-oncogene, bHLH transcription factor)
- FRMD4A (FERM domain containing 4A)
- TBC1D5 (TBC1 domain family member 5)
- NRP1 (neuropilin 1)
- PRRC2C (proline rich coiled-coil 2C)
- CCND1 (cyclin D1)
- HNRNPM (heterogeneous nuclear ribonucleoprotein M)
- GATA3 (GATA binding protein 3)
- RAD51B (RAD51 paralog B)
- ATRNL1 (attractin like 1)
- ZMIZ1 (zinc finger MIZ-type containing 1)
- BICD1 (BICD cargo adaptor 1)
- EIF4B (eukaryotic translation initiation factor 4B)
- TLK2 (tousled like kinase 2)
- RUNX1 (RUNX family transcription factor 1)
- ASPM (assembly factor for spindle microtubules)
- PLCB4 (phospholipase C beta 4)
- MIS18BP1 (MIS18 binding protein 1)
- RPTOR (regulatory associated protein of MTOR complex 1)
- AUTS2 (activator of transcription and developmental regulator AUTS2)
- ARHGAP9 (Rho GTPase activating protein 9)
- ANKRD11 (ankyrin repeat domain 11)
- ANGPT1 (angiopoietin 1)
- FOXP1 (forkhead box P1)
- PRKCE (protein kinase C epsilon)
- DYNC1H1 (dynein cytoplasmic 1 heavy chain 1)
- BMPR2 (bone morphogenetic protein receptor type 2)
- CCNY (cyclin Y)
- RBFOX2 (RNA binding fox-1 homolog 2)
- WAC (WW domain containing adaptor with coiled-coil)
- MEF2A (myocyte enhancer factor 2A)
- SOS1 (SOS Ras/Rac guanine nucleotide exchange factor 1)
- PDZRN3 (PDZ domain containing ring finger 3)
- MYO6 (myosin VI)
- NEK7 (NIMA related kinase 7)
- PPFIBP1 (PPFIB scaffold protein 1)
- CTBP2 (C-terminal binding protein 2)
- NACA (nascent polypeptide associated complex subunit alpha)
- ANXA2 (annexin A2)
- KDM3A (lysine demethylase 3A)
- RPL26 (ribosomal protein L26)
- HNRNPU (heterogeneous nuclear ribonucleoprotein U)
- XPO1 (exportin 1)
- XRN2 (5'-3' exoribonuclease 2)
- TRPA1 (transient receptor potential cation channel subfamily A member 1)
- ZEB1 (zinc finger E-box binding homeobox 1)
- EXOC4 (exocyst complex component 4)
- SLC25A37 (solute carrier family 25 member 37)
- ANKRD10 (ankyrin repeat domain 10)
- BCAS3 (BCAS3 microtubule associated cell migration factor)
- SMAD3 (SMAD family member 3)
- TIAL1 (TIA1 cytotoxic granule associated RNA binding protein like 1)
- EIF1 (eukaryotic translation initiation factor 1)
- ASPH (aspartate beta-hydroxylase)
- MKI67 (marker of proliferation Ki-67)
- CENPF (centromere protein F)
- PRKD1 (protein kinase D1)
- FKBP1A (FKBP prolyl isomerase 1A)
- FUS (FUS DNA/RNA binding protein)
- NCOR1 (nuclear receptor corepressor 1)
- RUNX1T1 (RUNX1 partner transcriptional co-repressor 1)
- TIMP2 (TIMP metallopeptidase inhibitor 2)
- KCTD3 (potassium channel tetramerization domain containing 3)
- PGK1 (phosphoglycerate kinase 1)
- RBM33 (RNA binding motif protein 33)

Decreased expression (100):
IGF2 VCL AKAP12 LSAMP DDX1 VMP1 GAPDH GBE1 EXT1 TPST1 FNDC3A PLAT TENT5A ZSWIM6 FMN1 SLC38A2 KLHL13 STK38L PCBP3 COL4A5 NREP SPTBN1 EGR1 PLPP1 CRH
NCAM2 REV3L ZCCHC7 SIK2 MCL1 PHLDA1 ADAMTS9 ADARB1 GREM2 DTNA GAB2 THBS1 MBNL2 VEGFA SEC31A ARID5B MTHFD1L NDRG1 NR4A3 CCDC47 POTEF PLEKHA5 PAFAH1B1 FNDC3B NFAT5
GLCCI1 RAP1B SLC2A3 PDE3A PDLIM5 GOLGB1 HIF1A RAI14 RAB7A RNF213 FAM193A SVIL BDKRB2 SMG1 ARID4B TXNIP ZFAND3 RAB5A CDON IGF2BP2 HOOK3 SETX NFKBIZ TPM1 MBNL1
NAA15 LIMA1 UBE2K KDM2A ADAMTS1 CDK19 RACK1 INTS6 FTL DIS3 PDE10A STC1 ITGAV COG6 CACNA2D1 B3GALT1 COPA ARHGAP42 KLF6 TNFRSF19 NUP160 ZFC3H1 DGKH TMF1 RHOB
